Organism: Mus musculus
Source: KnockTF
Method: differential expression after knockdown or knockout of a transcription factor or cofactor; direction is not given

Most changed genes, in the source's order (200):
Mir678 Mir770 Mir705 Mir671 Mir1892 Insl3 Raet1a Mir29c H2-Q9 Slc10a2 Hba-a2 Ivl Amd1 Ear3 Lgals6 Pilrb1 Raet1d Alyreffm4 Alyreffm9 Gm19299 H2-Q8 Serpina3m Ube2q2l Vmn2r88 Marcksl1-ps4
Gm20815 Or2ak6 Krt71 Ccr4 Gm4884 Krtap5-1 Vmn2r53 Cyp4f40 Or5v1 Acnat2 Vmn2r50 Krt33b Ifnz Gm5934 Psg20 Mir682 Vmn2r35 Gm15471 Mc2r Spaca1 Cyp1a1 AU015228 Krt35 Pglyrp2 Vmn2r14
Gsdmc Xlr5c Gm16548 Gm10857 Gm20809 Gm20858 BB283400 Tnni2 Ugt1a10 2010106E10Rik Ssxb15 Vmn2r56 Gm6213 Gm8267 Dnmt3l Ugt1a1 Rab17 Mir1893 Il1rn Ugt1a9 Khdc1a Cryaa 1700056E22Rik Gm20871 4933429O19Rik
Sirpb1b Snora23 Vmn2r52 Lrrc72 Ugt1a5 Klf17 Ugt1a2 Pkp3 Awat2 Vmn1r200 Pax5 Lpcat2b Gdpd4 Pck1 Ssxb6 Gdf2 Klk1 Pramel1 Spata16 Sh2d1b1 Pom121l2 Otop3 C87198 Vmn2r49 Vmn2r32
Gm14308 Gucy2d Gm805 Clec4g Klrb1c Tasl2 Padi3 Stk31 Cyp24a1 Slc5a9 Spta1 Vmn2r16 Opn5 Spata31g1 Abhd12b Gfra3 Pira1 Lipi Fkbp6 Tespa1 Otos Guca1a Mir1895 Tmt1a2 Krt85
Mug3-ps Lilra6 Oxt Gm20747 Olah Cd209g Pou5f1 Gm10745 Rbm44 Vmn2r6 Spmip8 Clec12b 1700025F24Rik Gcg Sppl2c Skint3 Best2 Gm7008 Mroh2a Gm11541 Hgd D030025P21Rik Hamp2 Hsd17b14 Rergl
4930546C10Rik Oc90 Psca Spatc1l BC048507 1700085C21Rik Or10ad1b Ube2u Ddi1 Rps27 4921508D12Rik Sly Prss32 Plac8l1 6030468B19Rik 1700028B04Rik Gm833 Apol10b Rnf133 Ccnb1ip1 Nme8 Mat1a Ankrd7 Nr5a1 Il4i1
Bhmt Oas1h 1700001J03Rik 1700030F04Rik Hoxb3 4930453H23Rik Gm1123 Tnfrsf13b D030018L15Rik Tgtp2 Tex16 Xlr4c Defb23 Dnajb8 Or13a24 Gtsf1 4933406J10Rik Smim9 D16Ertd519e Dlx4 Camp Nfe2 Gm7134 Apobec2 Folr1

Perturbed factor: Dnmt3a (DataSet_11_330)
